CPC007 PC3 6H-BRD-K60870698-10.0
Homo sapiens, Enrichr library LINCS L1000 Chem Pert

Set type: genes differentially expressed after treatment with a drug or compound
Resource: https://clue.io/

Up-regulated or higher (57):
- ABCA4 (ATP binding cassette subfamily A member 4)
- ADAM23 (ADAM metallopeptidase domain 23)
- ADCY2 (adenylate cyclase 2)
- ADH5 (alcohol dehydrogenase 5 (class III), chi polypeptide)
- ANO10 (anoctamin 10)
- AOX1 (aldehyde oxidase 1)
- APEH (acylaminoacyl-peptide hydrolase)
- APOE (apolipoprotein E)
- ARSL (arylsulfatase L)
- ATP2A3 (ATPase sarcoplasmic/endoplasmic reticulum Ca2+ transporting 3)
- ATP6V0E1 (ATPase H+ transporting V0 subunit e1)
- BCKDHB (branched chain keto acid dehydrogenase E1 subunit beta)
- BIRC2 (baculoviral IAP repeat containing 2)
- C11orf71 (chromosome 11 open reading frame 71)
- C6orf62 (chromosome 6 open reading frame 62)
- CBLL1 (Cbl proto-oncogene like 1)
- CCL25 (C-C motif chemokine ligand 25)
- CILP (cartilage intermediate layer protein)
- CMAS (cytidine monophosphate N-acetylneuraminic acid synthetase)
- DERA (deoxyribose-phosphate aldolase)
- DICER1 (dicer 1, ribonuclease III)
- ERG28 (ergosterol biosynthesis 28 homolog)
- FLJ42627 (uncharacterized LOC645644)
- FOXC2 (forkhead box C2)
- GABRG2 (gamma-aminobutyric acid type A receptor subunit gamma2)
- GNAT1 (G protein subunit alpha transducin 1)
- GRN (granulin precursor)
- GTF2H3 (general transcription factor IIH subunit 3)
- HEATR1 (HEAT repeat containing 1)
- HSP90B1 (heat shock protein 90 beta family member 1)
- HSPH1 (heat shock protein family H (Hsp110) member 1)
- HTR5A (5-hydroxytryptamine receptor 5A)
- IGHM (immunoglobulin heavy constant mu)
- ITGB3BP (integrin subunit beta 3 binding protein)
- JPT2 (Jupiter microtubule associated homolog 2)
- KIF5C (kinesin family member 5C)
- MAPRE3 (microtubule associated protein RP/EB family member 3)
- MELK (maternal embryonic leucine zipper kinase)
- MOCS2 (molybdenum cofactor synthesis 2)
- MPIG6B (megakaryocyte and platelet inhibitory receptor G6b)
- NOLC1 (nucleolar and coiled-body phosphoprotein 1)
- NOSIP (nitric oxide synthase interacting protein)
- NR3C1 (nuclear receptor subfamily 3 group C member 1)
- PLCE1 (phospholipase C epsilon 1)
- PLS1 (plastin 1)
- POLD4 (DNA polymerase delta 4, accessory subunit)
- PRCP (prolylcarboxypeptidase)
- PTK2B (protein tyrosine kinase 2 beta)
- RFPL2 (ret finger protein like 2)
- SLC27A3 (solute carrier family 27 member 3)
- SLC30A10 (solute carrier family 30 member 10)
- SPPL2B (signal peptide peptidase like 2B)
- STIMATE (STIM activating enhancer)
- TFDP1 (transcription factor Dp-1)
- TLCD3A (TLC domain containing 3A)
- TP53BP1 (tumor protein p53 binding protein 1)
- ZNF586 (zinc finger protein 586)

Down-regulated or lower (30):
CROCCP3, KIF18B, NELFB, AKR1C1, LPGAT1, ZNF862, ZNHIT3, OXCT1, AAGAB, ZNHIT2, RPA3, DLEC1, FHL1, HLA-DMA, ANKRA2, BAHCC1, TNFRSF21, BBS4, ZSCAN2, ZSCAN5A, CHIC2, ZNF783, STAT5B, MAPKAPK2, ZNF79,
ZNHIT6, TMEM242, AMDHD2, ZSCAN18, CDK5RAP3
